MGS294 C2c12 myoblast overexpression miR1 v control GSE26764
Homo sapiens, Enrichr library SysMyo Muscle Gene Sets

Study: GSE26764
Set type: genes differentially expressed in disease samples or models against controls
Resource: http://sys-myo.rhcloud.com/

Down-regulated or lower (300):
CCNB2, GM9800, CCNE1, FANCB, NUSAP1, HASPIN, CBX6, TONSL, BC055324, UHMK1, MIR15A, HAT1, CENPK, CEP192, TWSG1, KIF18A, NXT2, GJA1, RAD54L, MBOAT1, MCM2, HACD3, NCAPG, H2AZ2, MIS18A,
CLCN5, DNPH1, UHRF1, H2AC11, FOXM1, PHF19, ITPRIPL2, KLHL23, JPT2, TWF1, BRCA2, DLGAP5, SKA3, ESCO2, TOPBP1, CENPH, ELOVL6, HUNK, CCDC15, MCM3, HELLS, H2AC21, GRK6, MYBL2, RAD51,
ETAA1, D1ERTD622E, KIF2C, CDK6, POLD1, CDCA7, MTFR2, INCENP, E2F5, ALMS1, SLC25A30, FEN1, MAN2A1, XPO6, MSH6, D15ERTD621E, SRSF9, CENPF, TINF2, TICRR, CHEK1, NCAPG2, TMEM18, H2BP2, CENPL,
SLC5A3, DTL, KNSTRN, BRCA1, CHAF1B, POLR2M, RIF1, CDT1, RBL1, SRD5A1, H4C3, PLA2G4A, MSH2, MMD, WEE1, FAM131B, RAD51C, ID3, UST, MCM5, DEK, H1-1, H3C10, GJC1, H1-5,
SLC43A3, 2810417H13RIK, WDR76, SNAI2, ATAD5, CEP55, EXO1, AW549877, NEIL3, ESPL1, CDCA5, H2AC20, BRMS1L, H2BC14, CKAP2, ATOH8, RFWD3, FIGNL1, BC030867, MET, ORMDL1, ATP11C, PROS1, ORC1, KIF18B,
ARL6IP1, MELK, FANCD2, GINS2, EPHA3, NCAPH, GET1, SUV39H2, SLC29A3, CAV2, LRP11, PRIM1, SERP1, GBP8, LSM6, API5, HIST2H3C1, RAD51AP1, KIF20B, NETO2, LRRC8C, DNA2, KIF22, CDCA7L, PRIM2,
BRIP1, CDKN3, H2BC7, DNAJB1, LFNG, CDKL5, RAD54B, FANCI, GJB2, FRK, H1-4, KIF15, REEP4, TTK, SNX25, PBK, UBE2L6, NFATC3, NUF2, CENPI, WDHD1, RFC3, HJURP, PHF6, CDC6,
LRR1, EME1, BUB1, UPF3A, RAET1D, FAM111A, E2F7, RPA2, STRIP2, GEN1, MCM10, CENPP, PASK, TRPS1, CLHC1, LYPD6, TROAP, H4C14, DSCC1, LIN9, APOL10B, DEPDC1B, DHRS7, KNL1, JADE3,
ARHGAP32, PHLPP2, PTPRJ, TCF19, PCDH18, POLA1, CDCA3, CDCA2, PLK4, ATAD2, BARD1, KIF4A, SKA2, CDKN2C, ATP10A, MYO1B, NOTCH3, ZFP367, H4C16, H2AC4, ATP6V1A, DUSP9, SGO1, DBF4, TSPAN18,
FBXO48, ZFP808, D030056L22RIK, CASK, ECT2, KIF11, CDC25B, SLFN9, DHFR, CTDSPL2, CLSPN, POLE, CYP39A1, GM6625, SLC25A1, TRIP13, STIL, SMC2, CASP7, CENPU, GMNN, GM7614, ARPC1A, H2BC15, SGO2,
TOP2A, H2AZ1, MCM7, NSL1, CENPE, BCL6B, RBBP8, H2BC9, MIR19A, PLEKHG2, SLBP, LIG1, AURKA, ASPM, MCM6, H4C2, PIMREG, SPC25, HIST2H3C2, R3HDML, TK1, GINS1, GM10651, HERC6, ERCC6L,
MCM4, MMS22L, MASTL, ASF1B, UMPS, OIP5, GM7809, TYMS, H4C6, PARD6G, H2BC3, USP1, POLE2, ADGRA3, CHAF1A, CLDN12, CCNF, MIS18BP1, FABP7, TSPAN2, CENPM, ARHGAP11A, RGS19, LMNB1, FBXO5
